Organism: Homo sapiens
Source: Enrichr library RNAseq Automatic GEO Signatures Human
Set type: genes differentially expressed between conditions of a GEO RNA-seq study

Up-regulated or higher (250):
SCART1, AMZ1, PDZD7, AZIN2, CCDC188, ATP6V0E2, RNF31, LSM14B, SREBF2, RP11-206L10.2, IQANK1, DUSP15, RETSAT, GOLGA8A, TNIP3, RP11-949J7.8, GRIPAP1, PCYT2, PYCR3, ADORA1, MPI, CFAP99, JMJD4, SPG7, TMEM151A,
LINC02572, NKAIN1, NOL9, TUBA1B, SLC27A4, ITIH4, PCYOX1L, PCSK1N, MPP2, FAM86B3P, TBC1D10B, TUBG2, SLC9A8, NUTM2A, NAA80, RRP7A, CHST13, PTPA, DGKQ, SLC35F6, QPCTL, TM7SF2, TUBB3, DPYSL5, FAHD2B,
KB-1269D1.8, UPK2, TIMM23B, FN3K, DCAF16, TMEM179, ZNF324B, CYB561D2, VWA7, CDRT4, SLC35E3, RCOR2, ENDOV, TP53INP2, ATP2C2, FAM86HP, C9orf50, VPS33B, NICOL1, SNHG28, ACP2, PODXL2, FOXRED1, TOM1L2, ZSCAN1,
C1orf94, CORO2B, PFAS, ZNF517, HGSNAT, TKFC, AC024937.6, TNFAIP2, TLNRD1, LYRM9, PKMYT1, FAM86C2P, QSOX1, GPCPD1, NEU3, IGSF8, TECPR1, AGPAT1, EIF4H, DCTN1, NOL6, C2CD4D, AMDHD2, DBNL, RGS11,
SLC38A9, FPGS, EFR3B, TRIM66, ASMTL, MAP1LC3A, RASA4CP, RPS6KL1, APC2, BRD9, SH3GLB2, RXRB, AC004967.7, AP000687.1, DYNLL2, SRCIN1, ZNF575, TRPC4AP, CDIPT, APBB3, TFCP2, RPL23AP53, GAS7, FHIP1B, VAMP1,
CTNNBIP1, AP4B1, TRIM46, PPP1R12B, MEAK7, HR, PFKFB1, ANKRD30BL, SFTPD, TMEM141, COL11A2, GLTPD2, TDRKH, NRBP2, GTPBP3, ZNF497, ALKBH6, GTPBP2, LAS1L, ATAD3B, EVI5L, PLBD2, USP5, GGT7, MED29,
BBS5, INTS3, CES2, CCNYL2, IFT27, CARNS1, ACTR1B, TSLIG3C, NECTIN1, ARFGAP2, AC104057.1, FAM86B1, PTPRH, CASTOR3P, RP11-153M3.1, C2orf81, PTPRS, NUP93, SLC25A45, RPS6KA4, TECTA, ABHD11, GSTZ1, ZNF512B, FAM219A,
ATP6V0D1, GSS, GPR173, TMEM8B, DPH2, AC018755.16, TSR2, TARBP1, NCLN, ZNF707, POLL, ZNF839, ZNF629, L3MBTL1, STRADA, TUBB2A, POLR1G, SHISA4, ZKSCAN3, MAMSTR, KRT17P2, RAB11FIP4, VPS11, CCDC71, DHRS11,
BRF1, THEM6, MTR, PORCN, KRABD3, HCN2, UNKL, TUBB4A, ALB, DHDDS, GPD1, KREMEN2, SMURF1, TRAPPC9, RBM3, SMARCA4, MSTO1, KRTAP5-11, ARHGEF2, ZNF890P, ZNF554, GS1-124K5.12, CIRBP, RPL23AP49, KCNG2,
TPCN2, NPHS1, ZNF696, TMEM160, CES4A, MECR, KCNK10, RNFT2, BCKDK, KIRREL2, GPC1, AP1S3, FSCN2, MVD, RUSF1, PNPO, LY6K, CDR1, ASTN2, ALDH1A1, ABCB8, DNAH1, NUDT18, SLC35A2, PYCR2

Down-regulated or lower (250):
AC087350.1, ADAM33, ADAMTS2, ADGRG3, ADGRL4, ADH1B, AFF1, AKR1C1, AKR1C2, ALDOB, ALOX15B, ANAPC16, ANKRD49, ANO2, ANPEP, ANXA2, ANXA3, ARFGAP3, ARHGAP10, BCCIP, BCL2A1, BIRC3, BMP5, BMP6, BTG1,
C7, CAB39L, CAPN7, CASP4, CCDC117, CCN4, CCNG1, CD163, CD177, CD302, CD58, CEBPD, CEP112, CFH, CHIC2, CHORDC1, CLDN22, CLEC2B, CLEC4E, CLIC1, CLIC2, CMTM6, CNOT8, COL1A2, CRABP1,
CREBRF, CST7, CXCL1, CXCL8, CXCR4, CYP4B1, CYTIP, CYYR1, DCAF12, DCN, DDX3Y, DEK, DIO3, DSE, DSP, EGLN1, EIF3E, ELP4, EVI2B, F10, FAM43A, FAM91A1, FBXO8, FCGR2B, FCGR3B,
FCN3, FEZF1, FGR, FKBP5, FOXC1, FOXC2, FOXD1, FOXD2, FOXF1, G3BP1, GJA4, GLI1, GMNN, GNRH1, GPR4, GSPT1, H2BC5, HEBP2, HERC2P2, HERPUD1, HMGN5, IFNGR1, IKBIP, IL17RB, IL18,
IL18RAP, IL1R2, ING1, INTS12, IRAK3, ISYNA1, ITGA10, JAML, KANK2, KCNE4, KDELR3, KDF1, KDM1B, KLF4, KLF5, KLF6, LACTB, LAPTM4A, LARP7, LCN10, LCN6, LHFPL2, LIN9, LRIF1, LYZ,
MAF, MAFF, MALT1, MARCO, MBD2, MEOX2, MKLN1, MLPH, MMP9, MPZL2, MRAS, MRC1, MRPS6, MSX1, MT1E, MT1F, MT1G, MT1H, MT1L, MT1M, MTHFD2L, MTRF1L, MYL12A, NFE2, NFIL3,
NFKBIA, NID1, NKX6-1, NR2F2, OGN, OMD, PAQR5, PCDH18, PCOLCE, PDS5A, PEAR1, PERP, PHLDA1, PITX1, PLA1A, PLEKHF2, PLOD2, PNRC1, PNRC2, POGLUT2, PPP1CC, PPP4R3A, PRELID3B, PRELP, PRG4,
PRKD3, PRKX, PROK2, PROS1, PRSS23, PTGDR, PUS3, RASSF8, RBM17, RBMS3, RCC1, RESF1, RGS1, RHOQ, RIOK2, RNASE6, RP11-466H18.1, RPF1, RPN2, S100A10, S100A12, S100A4, S100A8, S100A9, SESN1,
SIX1, SIX2, SLAIN2, SLC16A12, SLC22A2, SLC38A2, SLC5A3, SLC6A20, SLC7A2, SLCO4A1, SLFN11, SLPI, SMAGP, SMNDC1, SP100, SRGN, SRPX2, SYTL4, TAB2, TAF3, TBX15, TBX3, TCEAL9, TEAD2, TES,
TFEC, TGFBR3, TLR2, TLR5, TLR8, TM4SF1, TMEM100, TMEM71, TNFRSF10D, TOPORS, TPT1, TRAM1, TRIP10, TSC22D3, TUT7, TWIST1, UNG, USP53, VNN2, WNT6, WWTR1, ZBTB1, ZBTB44, ZNF143, ZNRF2

Set: Post-Mortem Ba9 Huntington Neurologically GSE64810 1
Study: GSE64810
